CRCGN017_MCF10A.WT.HP_24H:H18
Homo sapiens, Harmonizome dataset Carcinogenome Chemical Perturbation Carcinogenicity Signatures

caffeine 11.33 um perturbation at 24 h in MCF10A.WT.HP (Carcinogenome)

Set type: small molecule perturbation
Association: gene-small molecule perturbation associations by differential expression of gene following small molecule perturbation
Measurement: gene expression by L1000 assay

Increased expression (14):
CASP2, CNPY3, HBA1, SSR3, HBB, POLD4, NUTF2, ABCB6, MTA2, TPD52L2, MARCHF7, EVL, FIS1, BAZ2B

Decreased expression (25):
DSG2 CCNB1 VDAC1 COPS7A DNAJA3 STXBP2 CDKN1B RBM34 SGK1 HS2ST1 CHRM3 SLC7A5 SCAMP5 KRT14 VIPR1 KLRC3 BTN1A1 LAX1 LALBA ASGR1 TBCE PLXNB3 KLRC1 SLC13A1 GHSR
